CPC006 HA1E 6H-BRD-A36630025-0.35
Homo sapiens, Enrichr library LINCS L1000 Chem Pert

Set type: genes differentially expressed after treatment with a drug or compound
Resource: https://clue.io/

Up-regulated or higher (72):
- ABHD2 (abhydrolase domain containing 2, acylglycerol lipase)
- ADH5 (alcohol dehydrogenase 5 (class III), chi polypeptide)
- ANKRD26 (ankyrin repeat domain 26)
- ANXA11 (annexin A11)
- AOX1 (aldehyde oxidase 1)
- AP2S1 (adaptor related protein complex 2 subunit sigma 1)
- APEH (acylaminoacyl-peptide hydrolase)
- APOA1 (apolipoprotein A1)
- APOE (apolipoprotein E)
- ARL4A (ARF like GTPase 4A)
- ARPC2 (actin related protein 2/3 complex subunit 2)
- ATG9A (autophagy related 9A)
- ATP6V0A2 (ATPase H+ transporting V0 subunit a2)
- AURKA (aurora kinase A)
- BNIP3L (BCL2 interacting protein 3 like)
- C6orf62 (chromosome 6 open reading frame 62)
- CACNA1I (calcium voltage-gated channel subunit alpha1 I)
- CARD8 (caspase recruitment domain family member 8)
- CARMIL1 (capping protein regulator and myosin 1 linker 1)
- CCR9 (C-C motif chemokine receptor 9)
- CNPPD1 (cyclin Pas1/PHO80 domain containing 1)
- CPNE6 (copine 6)
- CREB3L1 (cAMP responsive element binding protein 3 like 1)
- CXCL2 (C-X-C motif chemokine ligand 2)
- DDIT4 (DNA damage inducible transcript 4)
- DIPK2B (divergent protein kinase domain 2B)
- DLEC1 (DLEC1 cilia and flagella associated protein)
- DXO (decapping exoribonuclease)
- DYRK2 (dual specificity tyrosine phosphorylation regulated kinase 2)
- EIF3B (eukaryotic translation initiation factor 3 subunit B)
- ENTPD4 (ectonucleoside triphosphate diphosphohydrolase 4)
- ETF1 (eukaryotic translation termination factor 1)
- GNL3L (G protein nucleolar 3 like)
- GYS1 (glycogen synthase 1)
- HUNK (hormonally up-regulated Neu-associated kinase)
- HUS1 (HUS1 checkpoint clamp component)
- IL16 (interleukin 16)
- IL22RA1 (interleukin 22 receptor subunit alpha 1)
- ITM2B (integral membrane protein 2B)
- KAZALD1 (Kazal type serine peptidase inhibitor domain 1)
- KAZN (kazrin, periplakin interacting protein)
- KCND3 (potassium voltage-gated channel subfamily D member 3)
- KCNJ12 (potassium inwardly rectifying channel subfamily J member 12)
- KRT5 (keratin 5)
- LILRA2 (leukocyte immunoglobulin like receptor A2)
- LILRB3 (leukocyte immunoglobulin like receptor B3)
- MTERF4 (mitochondrial transcription termination factor 4)
- NOP14-AS1 (NOP14 antisense RNA 1)
- NPRL3 (NPR3 like, GATOR1 complex subunit)
- NR0B1 (nuclear receptor subfamily 0 group B member 1)
- NR0B2 (nuclear receptor subfamily 0 group B member 2)
- NR4A1 (nuclear receptor subfamily 4 group A member 1)
- NR4A3 (nuclear receptor subfamily 4 group A member 3)
- NRP1 (neuropilin 1)
- NRXN2 (neurexin 2)
- PDE4DIP (phosphodiesterase 4D interacting protein)
- PHC1 (polyhomeotic homolog 1)
- POU4F2 (POU class 4 homeobox 2)
- PPP1CA (protein phosphatase 1 catalytic subunit alpha)
- PRPF18 (pre-mRNA processing factor 18)
- RANBP2 (RAN binding protein 2)
- RASA1 (RAS p21 protein activator 1)
- RTN3 (reticulon 3)
- SHTN1 (shootin 1)
- SND1-IT1 (SND1 intronic transcript 1)
- SOS2 (SOS Ras/Rho guanine nucleotide exchange factor 2)
- SYK (spleen associated tyrosine kinase)
- TBC1D1 (TBC1 domain family member 1)
- TF (transferrin)
- TMEM97 (transmembrane protein 97)
- UBE2C (ubiquitin conjugating enzyme E2 C)
- UBQLN2 (ubiquilin 2)

Down-regulated or lower (63):
- ABHD6 (abhydrolase domain containing 6, acylglycerol lipase)
- ADORA1 (adenosine A1 receptor)
- AGK (acylglycerol kinase)
- AKIRIN2-AS1
- AKR1A1 (aldo-keto reductase family 1 member A1)
- AKR1C1 (aldo-keto reductase family 1 member C1)
- ALDH4A1 (aldehyde dehydrogenase 4 family member A1)
- API5 (apoptosis inhibitor 5)
- ATF7IP (activating transcription factor 7 interacting protein)
- ATP2C1 (ATPase secretory pathway Ca2+ transporting 1)
- B4GALT7 (beta-1,4-galactosyltransferase 7)
- BABAM2 (BRISC and BRCA1 A complex member 2)
- BAIAP3 (BAI1 associated protein 3)
- BNC2 (basonuclin zinc finger protein 2)
- CAMK2B (calcium/calmodulin dependent protein kinase II beta)
- CAPNS1 (calpain small subunit 1)
- CAPRIN1 (cell cycle associated protein 1)
- CDC23 (cell division cycle 23)
- CENPE (centromere protein E)
- CGREF1 (cell growth regulator with EF-hand domain 1)
- CHRNA9 (cholinergic receptor nicotinic alpha 9 subunit)
- COL19A1 (collagen type XIX alpha 1 chain)
- COMP (cartilage oligomeric matrix protein)
- COQ8A (coenzyme Q8A)
- CRHR2 (corticotropin releasing hormone receptor 2)
- CRNN (cornulin)
- CYP4A11 (cytochrome P450 family 4 subfamily A member 11)
- DENR (density regulated re-initiation and release factor)
- DHRS2 (dehydrogenase/reductase 2)
- DNAH3 (dynein axonemal heavy chain 3)
- EBNA1BP2 (EBNA1 binding protein 2)
- EHD3 (EH domain containing 3)
- EID1 (EP300 interacting inhibitor of differentiation 1)
- ESRRA (estrogen related receptor alpha)
- FDFT1 (farnesyl-diphosphate farnesyltransferase 1)
- FFAR2 (free fatty acid receptor 2)
- GALE (UDP-galactose-4-epimerase)
- GATA2 (GATA binding protein 2)
- GET1 (guided entry of tail-anchored proteins factor 1)
- GNG11 (G protein subunit gamma 11)
- GPER1 (G protein-coupled estrogen receptor 1)
- GPX1 (glutathione peroxidase 1)
- GRIN1 (glutamate ionotropic receptor NMDA type subunit 1)
- GSTZ1 (glutathione S-transferase zeta 1)
- HOXD11 (homeobox D11)
- LHFPL6 (LHFPL tetraspan subfamily member 6)
- MUC1 (mucin 1, cell surface associated)
- MYO10 (myosin X)
- NALF2 (NALCN channel auxiliary factor 2)
- NPC1 (NPC intracellular cholesterol transporter 1)
- NQO2 (N-ribosyldihydronicotinamide:quinone dehydrogenase 2)
- NUP62 (nucleoporin 62)
- PDHX (pyruvate dehydrogenase complex component X)
- PHKG2 (phosphorylase kinase catalytic subunit gamma 2)
- PLK1 (polo like kinase 1)
- PPARG (peroxisome proliferator activated receptor gamma)
- PRB1 (proline rich protein BstNI subfamily 1)
- PRDX6 (peroxiredoxin 6)
- RAC2 (Rac family small GTPase 2)
- RITA1 (RBPJ interacting and tubulin associated 1)
- SFN (stratifin)
- SKIC2 (SKI2 subunit of superkiller complex)
- TMCO1 (transmembrane and coiled-coil domains 1)
